# CPC006 WSUDLCL2 6H-mln2238-10.0

Organism: Homo sapiens
Source: Enrichr library LINCS L1000 Chem Pert
Set type: genes differentially expressed after treatment with a drug or compound
Resource: https://clue.io/

Up-regulated or higher (74):
GLRX FZD2 ASIC2 NPAS1 PRY ATXN10 CDHR1 CAPRIN1 COPS8 AMIGO2 HSP90B1 ARG2 ATP6V0C CD69 PHGDH ATP6V1E1 HBS1L CACFD1 AMZ2 MAP7D1 DAPK1 KAT7 PTK2B AURKA DR1
SOX11 CEP68 CYP4A11 DICER1 PLEKHH3 CYP2W1 TOP2A CAPN1 ANGPT2 TFDP2 HOXB8 CEP104 PTPRF GGCX CLIP1 ENSA ITGB3BP HGF NMT1 JPT2 CDH3 JMJD7 KHDRBS3 SYNRG PDE4DIP
ACSBG1 KAT8 ABCD3 GINS2 OGG1 ZXDB IL6ST MIA2 TRIM13 NPAS2 POLG2 SMYD3 MELK TAF6 CRYGA CXCL9 ERLIN1 BAP1 HNF4A CRYZ SMC1A KRT5 CLU CYP4F11

Down-regulated or lower (68):
- ACO2 (aconitase 2)
- AHNAK (AHNAK nucleoprotein)
- ALCAM (activated leukocyte cell adhesion molecule)
- AP3S2 (adaptor related protein complex 3 subunit sigma 2)
- APC2 (APC regulator of Wnt signaling pathway 2)
- ARHGEF17 (Rho guanine nucleotide exchange factor 17)
- ARL6IP4 (ARF like GTPase 6 interacting protein 4)
- ATG12 (autophagy related 12)
- ATP9A (ATPase phospholipid transporting 9A)
- BMP3 (bone morphogenetic protein 3)
- C2 (complement C2)
- CABIN1 (calcineurin binding protein 1)
- CACNB1 (calcium voltage-gated channel auxiliary subunit beta 1)
- CALM3 (calmodulin 3)
- CASP6 (caspase 6)
- CCDC144A (coiled-coil domain containing 144A)
- CDC20 (cell division cycle 20)
- CEP135 (centrosomal protein 135)
- CEP164 (centrosomal protein 164)
- CLTB (clathrin light chain B)
- COPA (coat protein complex I subunit alpha)
- COX5A (cytochrome c oxidase subunit 5A)
- CYP2A7 (cytochrome P450 family 2 subfamily A member 7)
- CYP3A43 (cytochrome P450 family 3 subfamily A member 43)
- DMAC2L (distal membrane arm assembly component 2 like)
- DOCK6 (dedicator of cytokinesis 6)
- EMC8 (ER membrane protein complex subunit 8)
- ENOPH1 (enolase-phosphatase 1)
- EPHX2 (epoxide hydrolase 2)
- EPOR (erythropoietin receptor)
- ETV1 (ETS variant transcription factor 1)
- FOXM1 (forkhead box M1)
- FPGS (folylpolyglutamate synthase)
- GAR1 (GAR1 ribonucleoprotein)
- GNAT1 (G protein subunit alpha transducin 1)
- GPAA1 (glycosylphosphatidylinositol anchor attachment 1)
- GPR88 (G protein-coupled receptor 88)
- GRB10 (growth factor receptor bound protein 10)
- GZMB (granzyme B)
- HDAC6 (histone deacetylase 6)
- HEMK1 (HemK methyltransferase 1, mitochondrial release factors N(5)-glutamine)
- HOXA11 (homeobox A11)
- IER3 (immediate early response 3)
- KDSR (3-ketodihydrosphingosine reductase)
- MAP4K4 (mitogen-activated protein kinase kinase kinase kinase 4)
- NCK2 (NCK adaptor protein 2)
- NGRN (neugrin, neurite outgrowth associated)
- NRF1 (nuclear respiratory factor 1)
- NTRK2 (neurotrophic receptor tyrosine kinase 2)
- OCM2 (oncomodulin 2)
- P4HA2 (prolyl 4-hydroxylase subunit alpha 2)
- PAH (phenylalanine hydroxylase)
- PCM1 (pericentriolar material 1)
- PIK3C3 (phosphatidylinositol 3-kinase catalytic subunit type 3)
- PLS1 (plastin 1)
- POGLUT2 (protein O-glucosyltransferase 2)
- PRPF18 (pre-mRNA processing factor 18)
- PSMG1 (proteasome assembly chaperone 1)
- PTK2 (protein tyrosine kinase 2)
- RAB31 (RAB31, member RAS oncogene family)
- SGF29 (SAGA complex associated factor 29)
- SUPV3L1 (Suv3 like RNA helicase)
- TGFB1 (transforming growth factor beta 1)
- TGM2 (transglutaminase 2)
- TSR3 (TSR3 ribosome maturation factor)
- VIPAS39 (VPS33B interacting protein, apical-basolateral polarity regulator, spe-39 homolog)
- ZNF443 (zinc finger protein 443)
- ZNHIT6 (zinc finger HIT-type containing 6)
